Organism: Homo sapiens
Source: CM4AI KOLF21J CRISPRi Gene Perturbation Atlas, Harmonizome

Up-regulated genes (223):
ABRA, ACAP3, ACSM1, ACVRL1, ADAM2, ADTRP, AKR1B10, ALLC, ALPG, ANKRD40CL, ARL17A, ARL5C, ARMH2, ASB9, BLK, BMP3, BRINP1, BTLA, BUD13, C5AR2, CABP4, CALML6, CATSPERQ, CBY2, CCDC27,
CCDC42, CCL22, CCNH, CD180, CD300LF, CD80, CDC37, CEACAM20, CFAP161, CFHR3, CHI3L2, CHIT1, CHPF2, CIB3, CIMAP1B, CIMIP2C, CLCA4, CLIC1, CSF1R, CTAG2, CUZD1, CXADR, CYP3A4, DBH, DCLK2,
DCT, DDC, DEFB108B, DMP1, DNAJC5G, DPEP2, DRC1, DRICH1, DSPP, ECHS1, EDN3, EFCAB6, ELFN2, F2RL3, FAM25G, FCN3, FKBP4, FNIP2, FOXRED1, FUT6, GATA6, GDF10, GFRA3, GK3, GOLGA6L4,
GOLGA8M, GPD1, H1-1, H1-2, H1-5, H2BC17, HACD3, HAO2, HOXB1, HPR, HTR1E, HTRA4, IFITM10, IL16, IP6K3, IRX1, ITGBL1, KCNA6, KCNV1, KIAA1755, KL, KRT222, KRTCAP2, LGALS12, LPA,
LRRC52, LRRC8B, LST1, LY6G6C, LY6S, MACO1, MAPK11, MAPK8IP2, MEIS3, MEPE, MIB1, MMP20, MS4A3, MSL3, MVD, MYL12B, MYL4, MYO1A, MYOM3, MYOZ2, NAF1, NDP, NFKBID, NLRP14, NOTUM,
NPIPA8, NPIPB8, NPR3, NRIP2, NUGGC, OR14J1, OR51B5, OR8D1, OR9H1, P2RX3, P2RY6, PCDHA2, PCDHA7, PCDHGA3, PCDHGA7, PDIA6, PENK, PGBD2, PI16, PI4K2B, PLA2G12B, PLG, PLIN1, PNLIPRP1, POPDC2,
POU3F2, PPP1R26, PRIM2, PRPH, PTGER1, PTPN22, RHCE, RMND5A, ROPN1B, RPL4, RPS19, RPS3A, RPS6, SELP, SGK3, SLC38A3, SLC3A2, SLC6A20, SNCAIP, SNX29, SPATS1, SPINK14, SPMAP2L, SST, SSX1,
STARD6, SUN3, TAS1R1, TAS2R13, TAT, TBX10, TCAF2, TDO2, TDP1, TDRD10, TGM3, THOC3, TIGIT, TIPE2, TLR8, TM4SF20, TMED9, TMEM132E, TMEM38A, TMPPE, TNFRSF6B, TPSD1, TRAPPC4, TRIM55, TRIM60,
TRIM7, TRMT44, TRPA1, TSFM, TSLP, TUBGCP3, ULBP1, UMOD, UQCC2, UROC1, VCAM1, VMAC, VSIG8, VSX1, WFDC11, WT1, ZAP70, ZGRF1, ZMYND15, ZNF492, ZNF662, ZNF726, ZPLD1

Silenced gene: CRELD1
